Gene set: CPC002 HCC515 6H-medrysone-10.0
Species: Homo sapiens
Database: Enrichr library LINCS L1000 Chem Pert
Set type: genes differentially expressed after treatment with a drug or compound
Resource: https://clue.io/

Up-regulated or higher (70):
- ABHD2 (abhydrolase domain containing 2, acylglycerol lipase)
- ACBD3 (acyl-CoA binding domain containing 3)
- ACO2 (aconitase 2)
- ADAP1 (ArfGAP with dual PH domains 1)
- ADRA1A (adrenoceptor alpha 1A)
- AK2 (adenylate kinase 2)
- ANO3 (anoctamin 3)
- AOX1 (aldehyde oxidase 1)
- AP1M2 (adaptor related protein complex 1 subunit mu 2)
- APOBEC3A (apolipoprotein B mRNA editing enzyme catalytic subunit 3A)
- ARFIP1 (ARF interacting protein 1)
- ARHGEF10 (Rho guanine nucleotide exchange factor 10)
- ARID5B (AT-rich interaction domain 5B)
- ASB4 (ankyrin repeat and SOCS box containing 4)
- ATXN10 (ataxin 10)
- AURKA (aurora kinase A)
- BTBD2 (BTB domain containing 2)
- C11orf71 (chromosome 11 open reading frame 71)
- CACTIN (cactin, spliceosome C complex subunit)
- CCDC59 (coiled-coil domain containing 59)
- CCKBR (cholecystokinin B receptor)
- CD86 (CD86 molecule)
- CLN5 (CLN5 lysosomal BMP synthase)
- CLSTN3 (calsyntenin 3)
- COPZ2 (coat protein complex I subunit zeta 2)
- CPSF7 (cleavage and polyadenylation specific factor 7)
- CTRB2 (chymotrypsinogen B2)
- CYP1A2 (cytochrome P450 family 1 subfamily A member 2)
- CYTH1 (cytohesin 1)
- DKC1 (dyskerin pseudouridine synthase 1)
- DNAJA2 (DnaJ heat shock protein family (Hsp40) member A2)
- DPT (dermatopontin)
- EGFR (epidermal growth factor receptor)
- EIF3M (eukaryotic translation initiation factor 3 subunit M)
- EPS15 (epidermal growth factor receptor pathway substrate 15)
- EPS8 (EGFR pathway substrate 8, signaling adaptor)
- EPS8L1 (EPS8 signaling adaptor L1)
- FOXJ3 (forkhead box J3)
- G6PC2 (glucose-6-phosphatase catalytic subunit 2)
- HLTF (helicase like transcription factor)
- HNRNPH2 (heterogeneous nuclear ribonucleoprotein H2)
- HNRNPH3 (heterogeneous nuclear ribonucleoprotein H3)
- HUS1 (HUS1 checkpoint clamp component)
- IFRD2 (interferon related developmental regulator 2)
- IL16 (interleukin 16)
- ITGB3 (integrin subunit beta 3)
- JMJD7 (jumonji domain containing 7)
- LAP3 (leucine aminopeptidase 3)
- LGI1 (leucine rich glioma inactivated 1)
- NPBWR2 (neuropeptides B and W receptor 2)
- NR2F6 (nuclear receptor subfamily 2 group F member 6)
- NUP153 (nucleoporin 153)
- PCM1 (pericentriolar material 1)
- PDGFA (platelet derived growth factor subunit A)
- PGM1 (phosphoglucomutase 1)
- PMP22 (peripheral myelin protein 22)
- PMPCA (peptidase, mitochondrial processing subunit alpha)
- PNLIPRP2 (pancreatic lipase related protein 2 (gene/pseudogene))
- PRCP (prolylcarboxypeptidase)
- REEP4 (receptor accessory protein 4)
- SMNDC1 (survival motor neuron domain containing 1)
- SOX11 (SRY-box transcription factor 11)
- SPATA6 (spermatogenesis associated 6)
- ST3GAL6 (ST3 beta-galactoside alpha-2,3-sialyltransferase 6)
- STUM (stum, mechanosensory transduction mediator homolog)
- TRIM13 (tripartite motif containing 13)
- TRPV6 (transient receptor potential cation channel subfamily V member 6)
- WIPF2 (WAS/WASL interacting protein family member 2)
- ZNF821 (zinc finger protein 821)
- ZNF862 (zinc finger protein 862)

Down-regulated or lower (72):
- OGFRL1 (opioid growth factor receptor like 1)
- DDX28 (DEAD-box helicase 28)
- CHRNA4 (cholinergic receptor nicotinic alpha 4 subunit)
- ASMT (acetylserotonin O-methyltransferase)
- CALY (calcyon neuron specific vesicular protein)
- NPY4R (neuropeptide Y receptor Y4)
- BZW1 (basic leucine zipper and W2 domains 1)
- PODNL1 (podocan like 1)
- RAC2 (Rac family small GTPase 2)
- KLHL26 (kelch like family member 26)
- PSD4 (pleckstrin and Sec7 domain containing 4)
- PIN1 (peptidylprolyl cis/trans isomerase, NIMA-interacting 1)
- INHBE (inhibin subunit beta E)
- MARS1 (methionyl-tRNA synthetase 1)
- CARMIL1 (capping protein regulator and myosin 1 linker 1)
- CAPN9 (calpain 9)
- BHLHE40 (basic helix-loop-helix family member e40)
- PPIB (peptidylprolyl isomerase B)
- TOR1AIP1 (torsin 1A interacting protein 1)
- ABHD6 (abhydrolase domain containing 6, acylglycerol lipase)
- NRIP3 (nuclear receptor interacting protein 3)
- BRD3OS (BRD3 opposite strand)
- ARHGAP35 (Rho GTPase activating protein 35)
- KCNK7 (potassium two pore domain channel subfamily K member 7)
- PPIC (peptidylprolyl isomerase C)
- NOX5 (NADPH oxidase 5)
- TFAP2A (transcription factor AP-2 alpha)
- FDFT1 (farnesyl-diphosphate farnesyltransferase 1)
- ARSD (arylsulfatase D)
- TAOK2 (TAO kinase 2)
- XBP1 (X-box binding protein 1)
- FAM193B (family with sequence similarity 193 member B)
- NOX4 (NADPH oxidase 4)
- ALDH3A2 (aldehyde dehydrogenase 3 family member A2)
- ARID1A (AT-rich interaction domain 1A)
- ZNF329 (zinc finger protein 329)
- AHCYL2 (adenosylhomocysteinase like 2)
- HDC (histidine decarboxylase)
- ATP2A3 (ATPase sarcoplasmic/endoplasmic reticulum Ca2+ transporting 3)
- NRCAM (neuronal cell adhesion molecule)
- MCTP1 (multiple C2 and transmembrane domain containing 1)
- ANK2 (ankyrin 2)
- XPNPEP2 (X-prolyl aminopeptidase 2)
- ADAM20 (ADAM metallopeptidase domain 20)
- KNG1 (kininogen 1)
- KCND3 (potassium voltage-gated channel subfamily D member 3)
- NAV2 (neuron navigator 2)
- GFAP (glial fibrillary acidic protein)
- CWC25 (CWC25 spliceosome associated protein)
- FUBP1 (far upstream element binding protein 1)
- NR3C1 (nuclear receptor subfamily 3 group C member 1)
- ITGB5 (integrin subunit beta 5)
- MAP3K12 (mitogen-activated protein kinase kinase kinase 12)
- LAX1 (lymphocyte transmembrane adaptor 1)
- ZKSCAN4 (zinc finger with KRAB and SCAN domains 4)
- FZD1 (frizzled class receptor 1)
- BCL2L10 (BCL2 like 10)
- ITCH (itchy E3 ubiquitin protein ligase)
- CAT (catalase)
- TFDP1 (transcription factor Dp-1)
- TM4SF1 (transmembrane 4 L six family member 1)
- KPNA6 (karyopherin subunit alpha 6)
- AGPAT1 (1-acylglycerol-3-phosphate O-acyltransferase 1)
- AFF1 (ALF transcription elongation factor 1)
- CALU (calumenin)
- ITGB6 (integrin subunit beta 6)
- CERK (ceramide kinase)
- LHCGR (luteinizing hormone/choriogonadotropin receptor)
- HSPA13 (heat shock protein family A (Hsp70) member 13)
- PPID (peptidylprolyl isomerase D)
- TLN2 (talin 2)
- CD24 (CD24 molecule)
